Organism: Mus musculus (genes given as human orthologs)
Source: ChEA3 benchmark signatures
Content: genes that go down after a single transcription factor is knocked out, knocked down or overexpressed (GEO study)

Genes (263):
MRPL23, CHCHD2, ETFDH, MB, MYL12A, MDH2, CRIP2, CISD3, FBLIM1, NOP10, ATP5F1D, MIF, RPL13, MYBPC3, HADHB, PMPCB, ACAD11, AMOTL2, UQCRC1, COX6A2, POLR2L, MMACHC, COQ7, UQCRC2, DES,
COX4I1, MRPL55, CCNG1, LARP4B, RRAD, COL4A1, VLDLR, TRIM54, MFHAS1, FXYD1, NDUFB6, TMA7, DBI, PSME1, TXN2, HSDL2, PXMP2, RCAN2, ATP1A2, ACTA1, MFGE8, ANK1, PFN2, NDUFA10, SLC25A34,
DECR1, ACADVL, NDUFA13, ART1, TACC2, ASB2, RPS17, PRXL2B, CEP20, TESC, IFITM3, ART3, EPHX2, TOMM5, HADHA, HSPD1, ETFB, DLAT, HSPB8, SOD2, PHB2, NDUFS8, CPT1B, CASQ2, HIGD2A,
HSPB6, TXNIP, SCN5A, ECI1, RPL13A, SARAF, UQCRB, MYL3, NDUFS5, ALAS1, ACTC1, PRDX5, ANKRD23, LGALS1, TIMM23, GLRX5, NDUFS2, LRRC2, TMEM126A, NDUFA1, NDUFB7, CSRP3, SLC12A7, ISCA2, TNS1,
GPAM, NDUFV2, HRC, NDUFB9, RPLP0, TUBA8, RHOQ, PPBP, C1QBP, NDUFA6, NDUFS3, NDUFB11, TFRC, CMBL, CPT2, CYCS, CREG1, DYNLRB1, MRPS21, VDAC2, GPX4, APLNR, NME2, CTDSP1, TMEM38A,
ISCA1, COX17, MYOT, NDUFB3, ITGB1BP2, AGPAT2, CKMT2, NDUFV3, PDK4, ESRRA, RPS2, SRSF5, ROMO1, SCP2, RPS13, PYGM, RAP1GAP2, GRPEL1, PKIA, PEBP1, COX7A1, ACAA2, RPL3L, MYOZ2, INPP5A,
NEAT1, MRPL30, TALDO1, ATP5MC3, FYCO1, PRUNE2, AGTR1, NRP1, BSG, MYOM1, TM9SF2, PFKM, ATP5MC1, LBH, NDUFA8, MOV10L1, GSTK1, ACOT13, SGCA, PLBD1, MKNK2, NDUFB10, DNAJC15, MTFP1, ECI2,
IPO13, NDUFS6, ADPRHL1, MRPS34, FITM1, SLC47A1, ENO3, PACSIN2, UCP3, LCLAT1, CLU, SLC25A20, TIMM44, UQCR11, COX6B1, MPI, GSTO1, ATP5PD, ATP5F1E, PSMB2, COL4A2, NDUFB8, ECH1, DBP, RPL22L1,
RPS27A, IRS1, CKM, LPL, HOPX, TCAP, DSP, COQ5, MPC2, HINT2, HJV, NDUFA5, LAMTOR1, LMOD3, RYR2, PLIN5, SLC25A3, PTTG1, PDHA1, HADH, COMT, ABCD3, PSMB5, FABP3, PGAP4,
ACKR3, NDUFA12, POPDC2, FBXO32, TNNC1, MRPL16, DYNLL2, GMNN, UBC, HSPB7, RPS29, TRIP10, TMEM147, CYC1, LRTM1, SUCLG1, PSME4, FBP2, DGAT2, MAP1LC3A, OGDH, GSTA4, NDUFAB1, IL15, RANGRF,
ACSL1, PSMB7, MLF2, COX8BP, CTSB, PLIN2, GHITM, HK2, PARK7, TUBA4A, RPL38, HSPE1, FAH

Experiment: ESRRA DEFICIENCY MOUSE GSE7196 CREEDSID GENE 673 DOWN
